MMUT
Homo sapiens, Harmonizome dataset LINCS L1000 CMAP CRISPR Knockout Consensus Signatures

methylmalonyl-CoA mutase (NCBI Entrez Gene Database, 4594)

Link: https://ncbi.nlm.nih.gov/gene/4594
Set type: gene perturbation
Association: gene-gene associations by differential expression of gene A following perturbation of gene B
Measurement: gene expression by L1000 assay

Increased expression (249):
MAGEA3, ASS1, TCTA, KRT17, IFITM1, KRT14, RAMP1, SPON2, PRAME, CXCL8, MAGEA12, IFI6, HOPX, RGS10, STK10, CRABP2, MMP11, TSPAN13, TRIB2, HSPB1, LSM5, GYPC, AQP3, HOXC6, IFITM2,
BBLN, MUC5B, IFITM3, RPL36, KLK11, FXYD3, KLK10, CTSK, H2AC25, RELB, ATOX1, SERPINH1, CASP10, MMP1, DLK1, MMP10, S100A7, ACSL1, IL13RA2, CD248, MSX1, CA12, POLR1D, EVA1B, NUPR1,
DNAJB6, RUNX3, PODXL, TUBB2A, KRT16, INHBA, ALDH7A1, RNF19B, ATG3, CCL20, IFIT1, MSMB, LEF1, DMAC2L, RETREG1, SF3A2, CEP15, RPS4Y1, RNF125, CLEC11A, CREM, BCL3, CLDN3, PITX3, S100B,
FABP7, PPDPF, ATP6V1F, KLK6, FKBP11, CREB3L1, THBS2, TNNT1, ISLR, ACP5, SSX1, INPP4B, COXFA4L2, TRIM28, NME4, HSPA6, IGFBP2, DNAJC12, IFIT3, BIRC2, PCOLCE, MRPL40, IGFBP4, MCUR1, PDLIM1,
GADD45B, SNHG32, AEBP1, TMEM158, MLF1, CUTA, KLHL24, USP18, ITPK1, CLEC2B, TPPP3, TNFAIP6, RFTN1, MIA, OASL, RFXANK, COL11A1, FKBP9, EMID1, RPS5, SLC35F2, MAZ, NXT2, RHOB, VEGFA,
YWHAE, EGR3, FXYD5, ELOB, MTA1, CHMP2A, BLVRB, BAMBI, SERPINB2, SLC25A1, FOSL1, MAD1L1, HMG20B, HNRNPL, IFI27, SGCB, ATF4, ECM1, TRH, MDK, TMEM258, RGS16, CAPNS1, HOXC10, HILPDA,
PARVB, IRF7, ATP5MC2, REXO2, DUSP22, H2AC8, IMPDH2, MAP2K2, LYPD3, RNH1, COMT, SNAI2, REX1BD, IRS2, GNLY, RTP4, PHLDA2, ZYX, KRT1, ABHD11, PLK1, NPM3, HIGD2A, ST6GALNAC2, ATP5F1E,
LETMD1, PLIN2, ABCG1, CD55, PRR5, BGN, LIF, CSTB, SHC1, COPE, FSCN1, DYRK3, OAS2, KRT10, LY6E, RNPS1, UGCG, CHP1, ADM, PITPNC1, IL1B, ARF5, APOD, MAGEA1, KLK8,
CCDC59, CD36, RABAC1, TRAPPC2L, PLTP, CCL5, CYTIP, EIF4EBP1, AMZ2, MLPH, SFN, RUSF1, MAGEB2, DENR, S100A2, PGLS, HEY1, GSTA4, DPM3, NPIPB3, SCRG1, TAC1, KLF10, CNOT4, SEZ6L2,
XBP1, CEL, U2AF2, OSBPL8, PI3, MMP3, DRC9, PTPRZ1, UFM1, CYP1B1, RGS3, PIK3CA, TBC1D4, SNRPF, QPRT, KLRK1, DHRS7, DRAM1, CLDN4, ARID5B, MMP19, PRKAR2B, MXRA7, MRPS16

Decreased expression (250):
FHL1, HACD3, ALB, PLN, CLU, SPINK1, AKR1C2, CEACAM6, CXCL9, PPP2R5E, AKR1C3, PHACTR2, NAV2, KCTD12, ANXA3, GPX2, NELL1, COL4A5, PTGER4, APOA2, SVIL, ADGRL2, ABCC3, NBPF10, AKR1C1,
AKR1B10, ASPH, IL1R1, JAG1, C7, FGL2, OLFM4, EFEMP1, CRP, MYH11, CSGALNACT1, PCP4, EREG, ACTG2, UGDH, NACC2, GSPT2, DPYD, SLC7A7, BICC1, AGPAT5, ID1, FGG, SLC38A1, LYZ,
AHSG, C1RL, FRY, MYO5C, APOA1, COL4A6, DMD, CES1, GPD1L, ALDH1A1, BTG2, PCYOX1, CPVL, ENTPD4, EPB41L4B, ALDH2, APOB, CD9, TLR4, PDE10A, DPYSL3, MS4A3, TRAM1, LEPR, GPX3,
USP6NL, FABP1, VTCN1, APOH, SERPINA1, DES, CALD1, SRSF1, UCHL1, ZMIZ1, CPE, PGD, ADGRG6, CTSZ, RIN2, F2RL1, MPZL2, SLC1A1, GNAQ, ASGR2, MPO, SLC16A1, FAM13A, CHI3L1, SORBS1,
GATM, ATP2A2, MLLT10, MNDA, RTN1, MN1, COL4A3, MEIS2, IGF2BP3, NFIB, PBX1, GSTA1, KIF14, XPO7, IL6ST, PDGFD, ITGA8, BMP4, MBNL1, CLC, FOXF1, FGA, PCCA, DMXL2, TMEM47,
FLRT3, GSTM3, XIC, RNF38, CDA, APOC3, VNN1, ADAMDEC1, CAMP, ALDH3A2, IDE, C2CD5, C5, TARDBP, PBX3, AMBP, SERPINB8, RNF128, LRIG1, CSRP1, BEX3, SPOCK1, TFEC, LTBP1, TACC1,
EML4, DHDDS, RAD51AP1, CSF2RB, KIF1B, SHB, SHMT1, FN1, KIF13B, DIXDC1, LGR4, PSD3, ZFPM2, DEFA4, ELANE, HGD, GCA, GATA6, FAM13B, SLC25A13, CTNND1, MANSC1, AKAP1, A1CF, SETBP1,
ITIH2, GCLC, EIF4G3, NOTCH2NLA, MTMR1, EIF4G1, LEPROTL1, F3, ACSL3, DHCR24, STAT1, PTPRO, FNBP1L, KIF23, EXOC5, SYNM, ZBTB18, SLC9A6, SSX2IP, NINL, ITSN1, CRISP3, PPP1R3C, HNRNPA3, CASD1,
ADAMTSL3, FAM114A1, BNC2, ACTN1, HYOU1, FNDC3A, KRT8, KRAS, CAB39, LIMCH1, TNFAIP8, TPM2, REEP1, PNMA1, ORM1, TRPC1, AFP, SNX1, ACTR2, BMAL2, MTF2, CCNL2, GGH, CNOT7, ATP1A1,
THBD, PRKX, CXCL12, GGCX, DNAJC16, ADAM10, ITPR1, AOX1, ZNF512B, VANGL1, SLC24A3, GABRE, TM4SF1, ECHDC2, FGD6, SGCE, SCARB2, RNASE3, PPP3CB, TTR, POLR2D, CNN1, FILIP1L, ABAT, EFCAB14
